Organism: Mus musculus (genes given as human orthologs)
Source: Harmonizome dataset GEO Signatures of Differentially Expressed Genes for Gene Perturbations
Set type: gene perturbation
Association: gene-gene associations by differential expression of gene A following perturbation of gene B
Measurement: gene expression by microarray

Increased expression (190):
FOXE1, NINJ1, ZBTB33, PC, IL17D, AKNAD1, ACTL9, ANKRD2, PLCB2, ARHGEF18, TRAPPC1, CTSF, CA9, CTPS2, ADIPOR2, MFAP3, POLR2I, FOXA1, INPP5K, SPEN, ARL5B, PACRG, THSD7B, LRPAP1, SESN3,
CCDC51, CYP4F2, LRRC47, TSPAN7, ATP5PF, AIM2, ADAP1, ZNF382, TTC1, SRPK3, PIGW, FKBPL, ADHFE1, ZNF628, NXF3, HSCB, RNF144A, TWIST2, NKD1, TTC3, FH, NLRP14, SMG1, PNOC, NUDT18,
KCNK13, TFDP1, ABCD4, RNF181, BTBD16, CHRNG, GZF1, SF3B2, SLITRK3, GRB14, PCMTD1, SLC35G6, SQOR, OSR2, RELN, SV2B, MSC, ANAPC5, PDPK1, RFC4, USP24, KBTBD3, MARS1, ACRV1, IL20RB,
TMPO, PCDH1, KLRB1, PHOSPHO2, MED29, LYVE1, ZNF385A, SLC7A1, CNOT4, TP63, MARS2, TMEM214, CNIH4, JAG1, GASK1A, PPP1CB, EFNB3, PICK1, HMGCS1, TEP1, UBE2O, MUSTN1, WDR6, LYZL4, GEMIN7,
NAB1, CRYBA1, PTP4A2, AK1, PTGFRN, CTSC, GAB2, SHC3, DHRSX, CSTA, MED30, NOP2, MYBL2, CRIP3, MYOG, LY6G5B, TCERG1L, RAB28, MTMR1, AGXT2, SPAG4, PPP1R2, RPS27L, REEP3, TLCD1,
ZBED3, HNRNPLL, CCDC169-SOHLH2, MBTD1, TSPAN8, SUN3, SLC51A, MLYCD, NSD1, VPS16, DNTTIP1, SLC6A7, ZNF91, RHEB, PRPF18, NFS1, DNAJC19, NPM3, FSD1, SLC12A6, IL10RA, DSG2, RPS20, GATAD2B, NUP133,
PCNX2, NXPH1, PMS2, OR9G4, COPE, GPR83, GUK1, SLITRK6, HSD17B12, WWOX, MYH8, SLC5A7, NOP56, NPR1, DYNLT3, SMYD5, CDK2, TMCO5A, FRMD6, PKHD1L1, UPF1, CCNT1, CNNM1, GRIK5, KLHDC2,
GSC, SETD2, PLCB1, RAB11B, PHF5A, NECTIN4, PPME1, RGS19, NCOA3, CYP26B1, TUBA1B, DAPK1, ACLY, SPI1, SEMA4A

Decreased expression (279):
ACOX3, ACVR1C, ADAM23, ADGRA1, AGAP2, ALOX12B, ANGPTL3, ANKRD44, AP3B2, ARG1, ARHGAP20, ARPC1A, ASIC1, ATP2B2, AVIL, BARX2, BBS7, BCAT1, CADPS, CAPN8, CARTPT, CBR1, CCAR1, CCDC137, CCKBR,
CCL17, CCNQ, CD47, CDC37L1, CELSR3, CGA, CHAT, CHD4, CHD5, CHD8, CHGA, CHGB, CHRNB2, CLEC4D, CMTM7, COL6A1, COLEC10, CORIN, COX10, CPA3, CPLX1, CREB3, CSHL1, CSNK1G3, CYP17A1,
CYP27A1, DBR1, DBT, DLGAP3, DOC2B, DRD2, DRG2, DYNLRB1, EGR2, EIF4ENIF1, ELAPOR1, ELMOD1, ENKD1, ENPP2, ESR1, ESYT3, ETAA1, EXO1, FBXL5, FBXO45, FCHO1, FCMR, FOS, FOXQ1, FSTL1,
FSTL5, FUT2, GABRB1, GABRG2, GAL, GALNT10, GARS1, GDAP1, GFRA4, GHSR, GLG1, GLRA2, GLS2, GNB1, GNB3, GNG3, GNG4, GNRHR, GOT1L1, GP1BB, GPC5, GPR137, GPR158, GPR27, GRB2,
GTPBP2, H2AC15, HCRTR1, HDC, HDHD3, HERPUD1, HMGCS2, HP1BP3, HSF4, HTR1D, IFT122, IGSF1, IL21R, IMP4, IQSEC3, JADE2, KCNA10, KCNG4, KCNK3, KL, KLF2, KLHDC3, KLHL26, KLK3, KRT86,
L3MBTL2, LAMTOR4, LCMT1, LDLRAD2, LGALS2, LIAS, LIF, LIN7B, LOC101928761, LRRC24, LYPLA1, MADD, MAP3K6, MAP6, MAPK8IP3, MMP24, MRPL2, MRPL36, MRPS24, MTMR14, MTNR1A, MTUS1, MYT1, MYT1L, NALF1,
NAP1L5, NCK1, NCKAP1, NDUFB3, NDUFB8, NEFH, NEUROD4, NEUROG1, NIPBL, NOA1, NOXO1, NR5A1, NR6A1, NRSN2, NT5E, NUDT16L1, NUFIP1, OR4D10, ORC5, P4HB, PCDHB15, PCSK1N, PCSK2, PDE1A, PDE6C,
PDXDC1, PKD1L3, POLR1C, POLR2K, POU2F2, POU4F1, POU5F1, PPP4R1, PRL, PROKR1, PSMB6, PTPRB, RAB11FIP2, RAB40B, RAD23A, RAP1GAP2, RAPGEF6, RASD1, RASGEF1C, RBP4, RESP18, RIOK3, RLBP1, RNF186, ROCK1,
RPL27A, RPS24, RRAD, RSPRY1, RTP1, RUNDC3A, SCCPDH, SCG2, SCG3, SCGN, SCN8A, SDF2, SELENOM, SERP1, SERPINF2, SEZ6L2, SH3GL3, SLC25A33, SLC2A4, SLC41A2, SLC7A14, SLIT3, SLK, SMARCE1, SMC5,
SNCG, SNX3, SRSF6, SSTR1, ST8SIA3, STMN3, STMN4, SVOP, SYCE2, SYNDIG1L, SYNJ2BP, SYT17, TATDN1, TBC1D12, TERF2, TESC, TFG, TGFBI, TGM4, THY1, TICAM1, TMEM117, TMEM130, TMEM179, TMEM45B,
TMEM91, TP53BP1, TPD52L2, TPO, TPRG1L, TRHR, TRIAP1, TRIM33, TRIM35, TSHB, TSPAN17, TUBA1A, TUBA8, TUFM, TXNL4B, UGT8, UPK3A, USP18, VDR, VWC2L, WDR33, WFIKKN2, YIF1A, YTHDC1, ZBP1,
ZBTB41, ZFAND2A, ZFHX4, ZW10

Gene list: INSM1_lack of the seven N-terminal amino acids_GDS5066_404_mouse_pituitary glands
Study: GDS5066
Link: http://www.ncbi.nlm.nih.gov/geo/query/acc.cgi?acc=GDS5066
